Gene set: TSPAN13
Species: Homo sapiens
Database: Harmonizome dataset LINCS L1000 CMAP CRISPR Knockout Consensus Signatures
Description: tetraspanin 13. The protein encoded by this gene is a member of the transmembrane 4 superfamily, also known as the tetraspanin family. Most of these members are cell-surface proteins that are characterized by the presence of four hydrophobic domains. The proteins mediate signal transduction events that play a role in the regulation of cell development, activation, growth and motility. [provided by RefSeq, Jul 2008] (NCBI Entrez Gene Database, 27075)
Link: https://ncbi.nlm.nih.gov/gene/27075
Set type: gene perturbation
Association: gene-gene associations by differential expression of gene A following perturbation of gene B
Measurement: gene expression by L1000 assay

Increased expression (249):
CD40, DNAJA3, JCHAIN, ID1, SIRT3, MMP12, IDO1, ID3, EIF1AY, FRZB, CXCL10, CXCL9, CA2, EPHB2, CXCL11, PRDX2, CASP10, CEACAM5, ARNT2, CEACAM6, POU2AF1, OLFM4, H1-0, KDM5D, CHI3L1,
GBP1, CPE, MALL, MET, TFPI, TSPAN8, GGH, ADIRF, IL7R, TMEM106B, GIMAP6, LTB, ENPP2, FABP1, LUM, PTK2, ATP10B, SLC16A1, PLA2G4A, CNN3, SRP9, PIGR, ALOX5, GNAO1, NOX1,
NUCKS1, CD27, CXCL14, RARRES2, SLC37A4, TMEM158, SLCO4A1, BANK1, GPA33, HLA-DOB, IFITM1, CPA3, TIMP3, IFRD2, CD52, MAT2B, CXCL13, ITGBL1, CHAC1, LTF, MMP9, SLC26A3, SDC2, PDIA3, PCMTD2,
ITPR3, TMT1A, TSPAN13, CHPT1, CEACAM7, NFE2L3, OIP5, SELENBP1, ADAMDEC1, RNF43, GREM1, SKIC8, DUOX2, BIRC3, CCNA2, COMP, CTSK, PGGHG, MXRA8, DEFA6, PSMC3, RCN2, ACP5, TNFAIP6, DCK,
C1R, CHKB, PGAM1, ASNS, SERPINB9, TMEM165, GCHFR, HMBS, RXRA, CYP1B1, DCPH1, EPHX2, ACTB, CLCA1, BEX3, CHN1, TCEAL9, THY1, SET, TMPRSS2, RBM3, ARMC1, SH3BGRL, NUP50, ITGA6,
HSD17B8, GARS1, TPD52, LRRC15, DMBT1, SLAMF7, NUP37, NNMT, SPINK4, TPSAB1, CCL19, PIP5K1B, HMGB1, CAAP1, ABCC1, CLCN3, LMO3, CHEK2, CDH17, SMC4, RPA3, VPREB3, VBP1, CFB, ARHGEF12,
PARP16, HNMT, CBR4, CCNC, COL10A1, FOXF2, PRRX1, SUB1, NMU, ELN, KCNJ2, SORD, ANKS1B, C4BPA, SLC25A15, UBE2D3, CLEC4A, KRCC1, CD79A, GZMA, SNAP23, CHMP6, ALG5, ALDH5A1, UGT2B17,
ZG16, NTRK2, TMEM126B, ANOS1, C1S, COXFA4, MEP1A, DUT, EIF5A, CEMIP, PLVAP, PAM16, LST1, CCNB2, NDUFAF1, NDUFA6, RAD23B, REG3A, CDH11, SOCS1, GIMAP4, WARS1, RNASE1, TGFBI, CLIC2,
TNFRSF17, PDE4A, TDP2, HSPA4, DCXR, AUH, ESD, TK1, HMGCS2, ST13, FASTKD3, ARPC5, SC5D, CNN2, CR2, LANCL1, TENT4A, EPAS1, APIP, KLRB1, PLA2G2A, MSH2, ADH1B, CNTNAP2, RPS4Y1,
PSIP1, CDCA4, COPS4, ZEB1, RANBP1, CRADD, CD209, TRMT5, CD48, FZD5, IL32, UGP2, MPZL2, ADD3, SNX5, ITFG1, PENK, CREB1, SMAD6, POLE2, FABP6, GALNT12, AASDHPPT, DNASE1L3

Decreased expression (250):
PROM1, S100A8, SERPINB2, PEG10, SRPX, CX3CR1, CXCL8, SNCA, MEIS1, PEG3, HSPA1A, KLK11, S100A11, TNFAIP3, IER5, PTHLH, BEX1, HAL, APOD, NOTCH2NLA, SCGB2A1, ASRGL1, MATN2, CLEC11A, KRT23,
WT1, AMIGO2, KLK10, TACSTD2, NCALD, DHRS2, POLG2, MYOF, SMC1A, VLDLR, GLDC, AHNAK2, CSRP2, NCAM1, LCN2, PRAME, TIMM22, RRAGD, ZIC1, BCHE, FLRT3, GREB1, DKK1, CES1, CDH2,
PPP1R15A, TNFRSF10B, RAB11FIP1, MPDZ, HDAC9, TYRP1, DLK1, INAVA, MGLL, KLK6, VNN1, IL1B, ACTG2, TUFT1, MBL2, DEFB1, PFN2, TBC1D8, PTPRE, SYNM, FOSL2, KLF6, HOMER1, ARHGAP29, SGPL1,
TGFBR3, JMJD1C, NRCAM, BCL3, PHACTR1, MPPED2, NAV3, NAP1L2, HOMER3, NRIP3, PLCB1, ACSL1, SLPI, KRT14, GOLGA8A, GAPDH, UCP2, PPP1R9A, CXCL1, EMX2, FBN2, CLDN10, GPR183, IL6R, S100A10,
ERMP1, TIMP4, ATXN1, FJX1, GUCY2C, PNMA8A, BCAT1, S100P, ADAM28, CDKN1A, PAM, PPFIBP1, MYO5A, SYNE3, MITF, PLAUR, ADA, HIP1, CRYBG3, CNN1, MICAL1, KLHL24, ANXA1, MX1, SACS,
DUSP11, TTC39A, WASL, S100A9, EPCAM, PDCD4, SCG5, TKTL1, PLLP, HERC6, STK26, OPN3, ADAMTS5, COL4A5, TGFA, IFI27, ARID4A, DLG5, HOXB2, MLPH, GULP1, F2RL1, PITX3, UCHL1, CCDC88A,
ETV5, KLK7, SOBP, MYCN, IGF1R, PFKFB3, BICD1, PFKP, FGB, NBPF10, TPP2, RASSF2, GALNT14, PLP1, AKR1C2, GLOD4, DUSP10, RIMBP2, AHNAK, TFPI2, MVP, BAG3, ITPKB, DTX4, OSBPL1A,
GOLGA8H, PLK3, SORBS1, MACF1, RNF125, IL1A, CCND3, ARHGEF40, EYA2, FHOD3, ATP2B4, CXCL5, KRT7, ADGRL2, BHLHE41, SERPINA5, HSPA6, GPM6B, BIK, UPK1B, MUC16, CPD, IGSF3, PMAIP1, SELPLG,
AGTPBP1, ABCG2, DZIP1, PRNP, ABCA1, FGG, SPART, ZNF432, LAMP5, FAR2, HSPB8, HSPA2, ME1, TCN1, SFRP1, TUBB2A, PDZK1, CHST1, RRBP1, OLIG2, OGA, TES, KIF5C, TACC2, DNAJB1,
ANGPT1, FBXL7, DNAJB4, PLEKHS1, MEX3C, SEC61A2, USP3, TRPS1, PLK2, SEC61G, OXTR, HOXC10, CAND2, ASAP2, FNDC3B, ATRN, WWTR1, PLAT, AOX1, OSR2, KLHL21, YBX3, GAB2, MT1X, FGF9
